Essential genes in a UWOPS03-461.4 Saccharomyces cerevisiae strain in UWOPS03-461.4
Saccharomyces cerevisiae, BioGRID ORCS

sgRNAs were designed using the Saccharomyces_cerevisiae_S288c reference genome but experiments were performed in strains of interest in order to compare essentiality across strains.|Experiment performed in UWOPS03-461.4 strain

Cells: UWOPS03-461.4 (Saccharomyces cerevisiae)
Setup: Timecourse, 5 Days
Phenotype: cell proliferation
Library: S. cerevisiae CRISPRn library (Liu, 2022) (CRISPRn, knockout, Cas9)
Format: Pool, negative selection
Genes scored: 5630
Analysis: MaGeCK
Hit criterion: Score.1 (MaGeCK Score) < 0.1 AND Score.3 (FDR) < 0.05
Study: Wang Y (2022), PMID 35482054

Hits (1426):
YER152C, MIR1, ESS1, OPI3, SMX3, RSM19, SDH4, SEC24, ADO1, ERG20, HAP3, YAT1, SWC5, RPL19A, DIB1, GON7, YDL022C-A, YLL056C, RPB11, PCM1, PET122, GDH3, STM1, CUP2, SEC62,
CDC16, RFC3, SQT1, SAM35, SGF29, MRX15, CCR4, SPC25, ATP15, FSF1, RAM2, LYS1, RTS1, SAP155, FPR1, BSC1, ERV46, SCO1, MHP1, YSF3, UTP7, PDI1, KRE9, SAH1, TNA1,
POL30, CEM1, PEP1, OPY1, MRS6, GPA1, TFS1, GCD2, CDC3, MIX17, CSG2, ARO2, TPD3, SCS7, TDA1, YDR524C-B, MOB2, CYS3, FIP1, SNF5, ALG6, SYN8, ADK1, ARC15, YER039C-A,
PMT1, RPL32, BCS1, CTF8, PUB1, YHR020W, SOD1, SKP1, KRE1, HTB1, RTG1, TPM1, SRO9, TGS1, ILV1, ATP17, SLA2, COX19, SES1, PTA1, BRE5, LAS21, RPS19B, MEO1, RPS28B,
MED7, YJL213W, OPT1, MGE1, DPM1, EFM4, NUD1, MET6, YML054C-A, CKB2, FYV5, BAT2, IGD1, NAG1, ENT4, RPS3, CDC24, ARG4, RTC6, NUP42, ARP7, OST4, RPL39, SOL1, GND1,
MRPL13, MMT2, CDS1, RFX1, EXG1, PTC4, SPC72, SWP1, CYT1, FKS1, RPN11, RPS21A, TAF8, RPL21A, RIB1, THI3, FMP25, ATP2, RPS14A, KGD4, MRPS12, YNR071C, HEK2, ERV41, PSE1,
PET117, BIO4, BET1, VTS1, YBL044W, LST8, RAD61, PFK1, SAM2, TSA1, TOM71, GCV3, NDD1, SOL3, ALK2, CPP2, QCR8, RPL9B, SML1, TVP38, TAE1, TOM5, BXI1, HOM3, RTS3,
RPC37, ICE2, ADY2, RPR2, DED1, FOL3, TKL1, WRS1, RPE1, HAP5, NUP57, HTZ1, COQ1, SIT4, GET2, RIB5, ANB1, RNA1, MMP1, DBP2, LYS4, SWD2, VMA4, TAF9, YOL159C-A,
GCR1, YLR030W, ERV1, NBL1, POP1, YDL144C, UBC6, SRV2, PFY1, RPP2B, SHP1, SSA4, PEF1, RPB8, PST2, MRPL23, CLN3, TEN1, ZUO1, RPP1A, TIF4631, CDC26, GRE3, PIC2, RPL6B,
GCD1, TUB3, PRE2, YAK1, IPP1, GAL7, NSR1, RVB1, EFB1, DSK2, RHO3, BOL3, GAS5, SPC105, FPK1, SLM3, NAF1, HSP42, COX14, RPL21B, MET4, SKI3, NOP1, RPL33A, FMT1,
XBP1, FHL1, SIR2, PRP22, PDS1, RPL33B, SUR1, LLP1, NRD1, SPT15, VMA11, MRPL4, RPL15A, MMM1, RPS4B, RPS21B, DSN1, DFR1, CDC6, MIC10, RRP17, EHD3, YIL060W, YGL108C, CCT4,
RCF1, KGD2, GOS1, SGE1, KRE2, SDH8, SAS10, PHO84, CLC1, LUC7, YBL081W, PAN1, FET4, PRE9, RPL19B, NFS1, CPR4, GCY1, VRP1, FMP45, MIP1, YMR272W-B, PEX17, NOG1, YPT1,
PIS1, COX12, BUD13, SOD2, CDC13, ATP23, PET494, NPA3, TSC10, SDH5, ARC1, SIC1, SND2, CDC33, IMG1, RAP1, RFT1, ILV5, CNN1, ISU2, SEC63, YDR476C, AGX1, UTH1, MSH2,
SYF2, STI1, GIM4, BUD20, MRPL51, MSN1, CCT5, SIM1, RTG2, SSL1, GAR1, GAS3, UBC4, HCA4, MED8, GLY1, YDL186W, LCP5, SEC61, ARP10, PRP43, HSP12, EEB1, GEA2, CBF1,
GNA1, MTL1, MET30, CYC1, HUA1, HIF1, YCK1, RPN10, MRM1, RPL42A, ACL4, SDP1, BUR6, WSC4, IFH1, RUP1, TOS1, RSP5, LDH1, YPR063C, NHP2, RPL15B, GEP5, HAP1, IMP21,
HER2, CWH41, TIM44, THP1, PMI40, MGM101, FLO9, HSP30, STT3, MRPL10, DPH2, CPP1, COQ4, ESL1, SCS2, SDS24, TRR2, MTQ1, EMC1, NKP2, NCE103, RPS19A, QNS1, ATP10, IDH1,
IOC4, TFC6, RET2, LAS1, FUN14, YAH1, ERO1, RPL2A, NBP35, SRP14, COR1, TIM50, RRT5, INN1, TIP1, RPN3, BSD2, GIS2, BRN1, POT1, CDC19, MRP7, GCR2, MOT3, YFR012W-A,
TAF14, FUM1, SCD5, RMP1, HAP2, WWM1, YML6, ACS1, PWP2, CDC34, ERB1, RRT14, RTF1, GDB1, RRP9, PGI1, PEX9, BBC1, WHI3, PRY2, URA6, DBP3, NAB2, HTS1, MPS1,
GPD1, YPR015C, RPS30A, YNG1, MGA1, CPR1, RPL6A, YFR018C, CPR3, YPR127W, RMA1, RPL23B, GUT2, PIB2, CNM67, STP22, HEM3, PRE6, RPO26, LEU1, ERF2, ATE1, ESC8, ATP1, ISC1,
YNL034W, AIM46, PDH1, DSC3, LAT1, TRZ1, PZF1, RPS14B, MRPL28, MIM2, COX23, RAD53, UBP3, UBA1, TDH2, COA1, GTA1, CYC3, YCL048W-A, MET28, GIS4, DMA2, RNR2, RNR4, ASN1,
AUR1, RPG1, VTC2, YLR162W, TFC3, CBP3, HPA3, IES6, USE1, SEC65, BSP1, OST2, SAR1, RSM26, BUD14, DPP1, URA2, HXT8, SLO1, HSP60, ENO1, AAT2, FMN1, ERG12, PRP45,
SYP1, PNT1, BRR6, NIF3, EMG1, RPL22A, GUA1, RGD1, MIN9, NAB3, SHE1, RPS26A, RPS11B, SCC4, YRB2, COQ10, UBX2, APC11, ERG2, GDA1, RPL2B, ARG1, RPL23A, ERG7, TED1,
LSM7, RAT1, MCM1, TRM112, DOC1, PET8, SNF1, SYO1, PXR1, UBP7, TIM23, LSC2, YRR1, YKR041W, PDA1, MRN1, GND2, PHA2, ERG9, PCC1, CCA1, DYN2, SAN1, UBX5, ERG27,
TRM11, NUP1, ESBP6, DEF1, SEC23, SPT5, GUT1, GAL11, GID8, WHI5, RRN10, TFC1, BBP1, EBP2, FSH3, RPS22A, GPT2, ORM2, YGR210C, TOP1, POL12, PIL1, CSA1, KAP95, SHM1,
SPC29, GBP2, MRPL31, IXR1, MDM32, SRB4, ARO1, ARG80, EGD2, URA8, PTR2, DPI8, RPL36B, BUD7, UBP13, NSE4, SFK1, NAM8, HRD3, RSO55, UMP1, BAP3, RSM7, PRE7, TUB2,
PAH1, SBH1, MRPL33, FAA1, NAM2, STE13, SAC6, RPC10, HMO1, YSC84, MBF1, MRS2, MRP1, QRI1, ATP5, MCM3, CKB1, RPL16B, VMA22, ISA1, SMM1, UBC9, ATP4, CAB4, VMA5,
GRC3, SAM3, AXL2, FLC2, GDH1, PRT1, RPS16B, MIM1, ALT1, SPI1, PRY3, RPS20, BIO3, GPP1, TOM6, RPL3, YNL208W, CIA2, EOS1, ILV3, MRF1, RPS4A, NUP116, LOA1, POP3,
NBP1, RSC9, PGD1, GRX3, RSC2, GPI8, SCS3, NCW1, ANS1, CRS5, ILT1, HPM1, YFR035C, SPT8, MSK1, INP53, TIM54, MSS11, NPL3, YER010C, RPS25A, ASF2, RPS22B, TEM1, VAC17,
SLS1, UTR2, FPS1, MAK5, MDM12, IES3, SIP2, MMF1, RPS31, YPR084W, GPI11, EDE1, FUB1, ORC2, THI6, PCL8, NSP1, HAP4, PUP2, SNM1, CDC8, COX4, YEH2, PAU5, YGL140C,
RRP42, ATP19, ERP3, RFA2, PAB1, SDL1, ERC1, REB1, ROQ1, LTV1, TFA2, GLK1, MRPL38, PET9, APT2, RPC25, HNT3, ISY1, SUB2, SPO11, ZAP1, MSC1, ADH2, MRPL15, ZNG1,
KIP2, NUP49, SOH1, SRP21, NMD5, MDH2, MAP1, RAD50, MET13, RPT5, PMT5, PHM7, ERV2, RRP7, OPY2, RPL8B, FUN12, SPT7, OST5, PYC2, RRP40, YNR064C, PDR11, LIP2, RPL8A,
ANP1, RPL11B, STB1, PHO4, ARP5, AIM20, MXR2, ROM2, HPC2, MET10, SSS1, YHB1, PRO3, THI74, UBX4, YIR018C-A, LDO45, UTR5, SRF1, VMA3, SNC1, SUP35, LCB1, SFA1, TCP1,
TRM10, GCN20, MRP20, TCB3, RPL5, RIB2, GIP2, BIO2, ORA1, RPC19, YCR024C-B, FYV7, AAC1, SHU1, MRH1, RFC2, SOF1, YDL177C, ACS2, PGA2, COQ5, YHK8, GLE1, ARA1, VAC7,
PGM1, DPL1, MCH4, CAN1, ALG1, AHP1, NHP6A, RUD3, TPO2, RPS18A, TPS2, TDH3, YML131W, PIM1, CCT6, SEC27, ELP4, ASC1, 1466522, OSW7, DPC13, RPL31A, PRP5, SLM2, GPI19,
RPS10A, AIM26, PRY1, MMT1, PEP4, VPS53, CDC60, SFP1, SMF2, YDL012C, RGD2, SNA3, RTG3, UTP18, PDC5, DPC29, ITR1, YHR112C, SEC13, SDH3, ECM31, AIM3, EGO2, ASP1, RPP0,
SUT1, ICS2, RMD9, EPL1, TMA23, EPT1, LDB7, YME1, ADH6, FUS3, APE4, IRC25, TYW3, CDC9, YGR266W, SNL1, KAE1, TOM20, NCP1, TRM2, STE5, YCR050C, TIM22, SGT1, PGA3,
GLN1, ATG44, ALR1, YAL037C-A, EAP1, LSB6, ECM16, ARC35, DAT1, SKG6, HVG1, VAN1, GAP1, SCM3, RPL34B, GPI13, NOP15, SRP40, HOS3, ACL1, YPS1, HAC1, GRH1, VPS51, MRE11,
YCX1, CWC21, USO1, SPC110, DCS2, PMA2, OM14, BNA4, CKS1, SEN15, DBP6, FUR1, KAR2, SSZ1, HYP2, RPS18B, CYB2, LDB19, SUR7, SSB2, MOB1, URA1, TUP1, SPC19, NAR1,
DOG1, CGR1, TKL2, RPS8A, TIM12, RPS23A, SKN7, SUL2, GYP6, YTA6, YDR246W-A, RPL26B, CPR5, ATG23, NIP1, YLR125W, TYC1, AMD1, GSH1, GAT2, VAM7, SEC31, MED2, AHC1, TAD2,
RCN2, ENT2, CWC25, POP5, HIS2, YPL245W, VMA6, RAD5, RPT3, INO4, RAD54, ARO80, RSN1, CCP1, SNF3, HIT1, COQ6, ARC18, GSY1, ECM19, NAT3, RPL29, DIS3, MIC12, MCM4,
SOK2, RRP6, BCL1, PAC10, SOM1, ARN2, PRE1, IML2, MTR2, RPS12, SDH1, DAN1, DIA4, PRS3, SEC9, RPB2, OTU1, PIF1, SNT1, ADE1, HER1, MTG2, MRM2, RPS9B, GUD1,
GAT4, SEC11, DSL1, HHF1, EDC1, CIK1, UTR1, RDS3, SEC18, HEM14, SPC34, SNF4, FMP10, HAM1, HYR1, YJL043W, ADE17, HIR1, NCL1, TUB4, TIF35, ALE2, FAP7, MRS1, GET3,
TOP3, IOC3, LCL2, SMP3, HKR1, BUD23, VAS1, MIG2, RNQ1, UTP11, SEC20, GIM3, CCT2, HTA1, CST6, RPL34A, SPP382, SNQ2, EMP46, HHO1, VPS17, GIS3, RRN3, ZRT2, VPS36,
RPL18B, KRR1, PAM18, CHS3, OAF1, NUP120, GSY2, YIF1, BRX1, MYG1, COA3, DAD1, MPS3, SLT2, TDA9, PAP1, PHO85, MTR4, FOL2, MTC3, ZDS1, YSP3, TCB1, LYS2, FMP42,
APL6, OXA1, MDJ1, PGU1, ARA2, CWC23, RPS15, GCD14, DHR2, UTP4, AVT5, ALG13, RPL12B, HXT1, PCP1, LSG1, LOG1, LDS2, SPR3, TUB1, ROD1, PUS6, ARO3, RPN2, TPS3,
TLG2, SEM1, PTH2, SHH4, KRS1, PBI2, ARC40, HIS7, HRT1, NHA1, RPL9A, GPM1, PEX2, CYC8, HOL1, RPC82, VMS1, SSL2, YBL055C, CIR2, SMC3, EMA19, DDI1, NUG1, SLM5,
UBP16, LSM3, MTM1, PRP21, OSM1, CDC23, VHT1, VPS71, RAV1, ENT1, HEM1, MCM21, TMA20, ROX1, DSF2, ATF2, SNU71, SSO2, FRS2, CLD1, NOC2, CLP1, ATP14, HXT10, ADE12,
ADE57, ABZ1, LAM5, EGT2, YBR219C, HXT2, GTR2, GEM1, SIS1, LIP5, TFG1, ZWF1, RPS2, YLF2, YRM1, YDR169C-A, MDM1, AGA1, MSW1, CWP2, NOP16, CAP1, NOP53, ESF1, AQY1,
ATG31, ADE2, COX20, DUS3, YPT35, TAF12, LTP1, MSN5, AIM6, NNT1, CLU1, YEF3, AIP1, SRL1, IST2, YIR016W, MRPL37, ARG3, SWD1, CMR1, FZO1, SUV3, DAK1, PFS2, YIL089W,
SRP72, MOG1, MET22, FMP49, MGR2, RPS29B, SCP160, ERG13, COX5A, CIN8, RPS9A, YKL068W-A, YER186C, PHB1, FAA3, SLD7, ACP1, DIG1, PEP12, UFD1, BUR2, RGT1, RPS0A, SPT3, CSI2,
YOL097W-A, PMA1, KIN3, ACT1, AME1, MSR1, YIL108W, ILV6, HEM13, HCH1, SER33, SSC1, GLE2, CDC48, PRE8, KRE5, NUP159, EFR3, VMA13, DSS4, JLP1, MIP6, POL2, NTC20, LAP2,
INH1, DPH1, NYV1, RIM1, YEN1, ERG10, FRE6, ATP3, SPT20, PHD1, RBA50, TRR1, IBA57, TIF1, PDR17, DAL7, GAT1, PYP1, BIK1, ELC1, CSR2, DPB2, FMP32, ATP16, GAS4,
YLL053C, FES1, TAF1, NET1, MNC1, RPL27A, ASG7, IPI3, YOL163W, TCO89, UPA2, MID2, MID1, PRO2, RRT12, YJR079W, RRP3, CDC4, MOT2, CUS1, BNA5, BLM10, NEW1, PSG1, AGP2,
GYP7, SWI4, GEF1, POX1, COF1, FMS1, AVT1, SYT1, POP8, MET3, RPS28A, NUT2, SED5, ORT1, ARH1, PKP1, SNA2, THS1, PDC1, DAL1, ASK1, STE50, YLR358C, MET18, VPS1,
DAM1, RSA4, GAS1, RPF1, FMP16, SDH2, YDR341C, PEX4, TIF3, SEC16, UTP21, TPM2, SHE9, KAR9, RAD52, SIP5, ERR3, DBP8, SBH2, BNA6, SLN1, LEU3, GPI14, YLR285C-A, KHA1,
SPE1, TRE1, HSP10, PDB1, RPL25, SUC2, NCS2, MLO127, ACO2, ULP2, THI73, TFC8, NOP6, BAT1, MRPL36, RRN7, RPS7A, RTC2, GGC1, ZIM17, YLR179C, SER1, QRI5, MUP3, FUN30,
RSA1, SUA5, SUL1, PRM10, SHC1, BMT2, SNO1, SUT2, DED81, YPQ1, SRB6, SNX3, CKA2, RBD2, KIN82, ZEO1, DBP7, FRE3, UGP1, YJL118W, RRP36, PTK1, ATG15, EGO4, HIS5,
NDI1
